Organism: Homo sapiens
Source: Harmonizome dataset LINCS L1000 CMAP Signatures of Differentially Expressed Genes for Small Molecules
Set type: small molecule perturbation
Association: gene-small molecule associations by differential expression of gene following small molecule perturbation
Measurement: gene expression by L1000 assay

Increased expression (92):
1060P11.3, ABAT, ADM, ALDOC, ALOX5AP, ANXA3, AQP1, AREG, ATF3, BHLHE40, BIRC3, BNIP3, CADM1, CBLB, CDKN1A, CHIC2, CLEC5A, CSRP2, CXCL8, DDIT4, DDX3Y, DSG3, EGFR, EIF1AY, EMP1,
ERO1A, FADS2, FAM107A, FN1, FXYD6, GADD45A, GEM, GPX3, HBEGF, HBP1, HILPDA, HK2, IER3, IGFBP3, IGL, IL1RN, INHBA, KDM3A, KDM5D, KLF6, KLF7, KLHL24, KLK10, KRT6A, MAFF,
MAP1LC3B, MYC, NEDD9, NFIL3, NPC1, OXSR1, P4HA2, PCDH17, PELI1, PFKFB3, PHGDH, PIM1, PLAU, PLOD2, PMAIP1, PPARD, PTN, PTX3, QKI, RAB11FIP1, RGCC, RPS4Y1, S100P, SERINC5, SERPINB2,
SIK3, SLC2A1, SLPI, SOX4, TENT5A, TFF3, THBD, THBS1, TIMP3, TIPARP, TMBIM1, TNFAIP3, TNIP1, TP53BP2, TUFT1, UPP1, VEGFA

Decreased expression (83):
- HMMR (hyaluronan mediated motility receptor)
- FBXO11 (F-box protein 11)
- NT5DC2 (5'-nucleotidase domain containing 2)
- C2CD5 (C2 calcium dependent domain containing 5)
- SNRPE (small nuclear ribonucleoprotein polypeptide E)
- MRPL3 (mitochondrial ribosomal protein L3)
- HLA-DQA1 (major histocompatibility complex, class II, DQ alpha 1)
- MRPS35 (mitochondrial ribosomal protein S35)
- DUSP4 (dual specificity phosphatase 4)
- PARP2 (poly(ADP-ribose) polymerase 2)
- ODC1 (ornithine decarboxylase 1)
- IFRD2 (interferon related developmental regulator 2)
- MLPH (melanophilin)
- RARRES1 (retinoic acid receptor responder 1)
- NEFH (neurofilament heavy chain)
- CYCS (cytochrome c, somatic)
- HOXA10 (homeobox A10)
- ADO (2-aminoethanethiol dioxygenase)
- UBE2S (ubiquitin conjugating enzyme E2 S)
- CHI3L1 (chitinase 3 like 1)
- LSM7 (LSM7 homolog, U6 small nuclear RNA and mRNA degradation associated)
- KIF14 (kinesin family member 14)
- CKS2 (CDC28 protein kinase regulatory subunit 2)
- NEK2 (NIMA related kinase 2)
- LYZ (lysozyme)
- TRIB2 (tribbles pseudokinase 2)
- ASPM (assembly factor for spindle microtubules)
- BORA (BORA aurora kinase A activator)
- KIF20A (kinesin family member 20A)
- ST6GAL1 (ST6 beta-galactoside alpha-2,6-sialyltransferase 1)
- CCL19 (C-C motif chemokine ligand 19)
- HSPA1A (heat shock protein family A (Hsp70) member 1A)
- RIOX1 (ribosomal oxygenase 1)
- CDKN3 (cyclin dependent kinase inhibitor 3)
- HMGN3 (high mobility group nucleosomal binding domain 3)
- SRSF7 (serine and arginine rich splicing factor 7)
- RPP40 (ribonuclease P/MRP subunit p40)
- XIST (X inactive specific transcript)
- RANBP6 (RAN binding protein 6)
- PMS1 (PMS1 homolog 1, mismatch repair system component)
- RPS11 (ribosomal protein S11)
- AKAP7 (A-kinase anchoring protein 7)
- MTERF3 (mitochondrial transcription termination factor 3)
- CBR1 (carbonyl reductase 1)
- KIF2C (kinesin family member 2C)
- WDR12 (WD repeat domain 12)
- HEATR1 (HEAT repeat containing 1)
- CXCL12 (C-X-C motif chemokine ligand 12)
- MGAT2 (alpha-1,6-mannosyl-glycoprotein 2-beta-N-acetylglucosaminyltransferase)
- HOXC6 (homeobox C6)
- AGPAT5 (1-acylglycerol-3-phosphate O-acyltransferase 5)
- CEP55 (centrosomal protein 55)
- CENPA (centromere protein A)
- DLGAP5 (DLG associated protein 5)
- NIP7 (nucleolar pre-rRNA processing protein NIP7)
- CCNB2 (cyclin B2)
- H2BC12 (H2B clustered histone 12)
- MRPS31 (mitochondrial ribosomal protein S31)
- SLC38A1 (solute carrier family 38 member 1)
- CCNA2 (cyclin A2)
- NOL11 (nucleolar protein 11)
- FASTKD1 (FASTK mitochondrial RNA regulator 1)
- TFB2M (transcription factor B2, mitochondrial)
- RXYLT1 (ribitol xylosyltransferase 1)
- HMGA2 (high mobility group AT-hook 2)
- ATR (ATR checkpoint kinase)
- AURKA (aurora kinase A)
- ANP32A (acidic nuclear phosphoprotein 32 family member A)
- UBE3C (ubiquitin protein ligase E3C)
- LONP2 (lon peptidase 2, peroxisomal)
- NOP16 (NOP16 nucleolar protein)
- PLK1 (polo like kinase 1)
- TOM1L1 (target of myb1 like 1 membrane trafficking protein)
- CDC25B (cell division cycle 25B)
- TIMM13 (translocase of inner mitochondrial membrane 13)
- POLE2 (DNA polymerase epsilon 2, accessory subunit)
- KPNA2 (karyopherin subunit alpha 2)
- TSEN2 (tRNA splicing endonuclease subunit 2)
- RRS1 (regulator of ribosome synthesis 1)
- FXYD2 (FXYD domain containing ion transport regulator 2)
- C6orf62 (chromosome 6 open reading frame 62)
- TOP2A (DNA topoisomerase II alpha)
- DNAAF2 (dynein axonemal assembly factor 2)

Gene set: BRD-A47816767_-666_PC3_24.0_h_10.0_um
